Organism: Rattus norvegicus
Source: Enrichr library DrugMatrix
Set type: genes differentially expressed in rat or human cells and tissues after a compound
Resource: https://ntp.niehs.nih.gov/drugmatrix/

Up-regulated or higher (235):
Tmem256, Cyp2c6, Slc25a33, Btg2, Katnbl1, Ca3, Rpl6, Abtb2, Asxl1, Mag, Ece1, Cyp3a18, Clp1, Tsen34, Ppp4r3a, Shfl, Ppm1f, Abi1, Inhbe, Hpn, Rita1, Vps51, Proc, Ugdh, Nlgn2,
Adora3, Pld2, Sars1, Kcna2, Alb, Itih4, Gjd2, Ccr5, Sert1, Fth1, Scn4a, Dapk1, Jpt2, Hrk, Akap1, Rrp7a, Lage3, Smad5, Rnf130, Stt3b, Pmvk, Pcmtd2, Eef2, Ibsp, Pc,
Serpini2, Zfp36l1, Marchf6, Ran, Foxa2, Nipsnap3a, Rps19, Cdo1, Prph, Glul, Dhrs11, Nfe2l2, Hnrnpk, RGD1565157, Mrpl41, Hmga2, Vegfa, Prpsap2, Cxhxorf38, Glyatl2, Rpl39, Apoa5, Cyp1a2, Ubl3, Xylb,
Usp2, Ywhah, Ankrd13c, Fahd2a, Nme1, Spcs3, Fads1, Alpk3, Mrps5, Akr1c14, Ccdc126, Clta, Khk, Pgap6, Arf5, Acsl4, Zfhx4, Gbe1, Ifrd1, Serpina3c, Gspt1, Selenof, Avpr1a, Tpsb2, Atp1b1,
Shmt2, Pcsk7, Itgb2, Faap24, Nmt1, Glod5, Ceacam9, Ubxn6, Kti12, Papss1, Nrep, Baat, Slc38a3, Aldh3a2, Pkd2, Pggt1b, Ssx2ip, Sms, Aadac, C5l1, Rdh5, Acsm2, Ccl22, Ammecr1l, Clcn1,
P2rx2, Erp29, Slc19a2, Cyp1a1, Araf, Akr1d1, Son, Uox, Pck1, Cyp1b1, Popdc2, Sorbs2, Osgin1, Copb2, Mgat3, Mmp2, Nedd4, Ninj1, Dnmt1, Foxa3, Gldc, Slc10a1, S100b, Adra1b, Cdc50a,
Zfand6, Gc, Pip5k1c, Pecr, Inpp5b, Rnase4, Sult2a1, Cyb5a, Perp, Ifngr1, Srd5a1, Ptpn7, Vipr1, Tacr1, Cxxc5, Kmt2b, Arf4, Mpc1, Clk4, Vrk3, Icam1, Orm1, CES5, Ddx27, Ddc,
Tmub1, Hadh, Dusp2, Tars1, Banf1, Asgr2, Rpsa, Ascc2, Osgep, Pxmp4, Smim14, Aadat, Gpm6a, Ctsf, Bri3, Gpha2, Dync1i2, Tnf, Hsd17b6, Cdh17, Idi1, Spon2, Slk, Sc5d, Vmp1,
Fzd5, Cpt1a, Chst10, Adora1, Xpo1, Lrba, Pigr, Rbp1, Acox2, Rai14, Adhfe1, Arhgef7, G6pc1, Tuba1b, Cpq, Nptxr, Med1, Nipsnap1, Cyp51, C3, Pklr, Capn15, Mpnd, Asic3, Tln2,
Ahcy, Ghdc, Tat, Atp5f1a, Pabir1, Suox, Hao2, Lypla2, Havcr1, Vamp4

Down-regulated or lower (365):
Atp5mc3 Cox7b Scp2 G0s2 Mlycd Slc35b3 Atp5mf Hp Tpt1 Vkorc1 Prodh2 Ube2l6 Tollip Plrg1 Abcc6 Abcf2 Cops9 Rps11 Plg Hspa5 Tbca Spp2 Fh Acaa1b Slc40a1
Fcgrt Hacd2 Agpat2 Vtn Psmc2 Atp5pb Mat1a Slc39a8 Tmem14c Rab29 Adtrp Plk2 Slc27a2 Canx Dus1l Use1 C18h18orf32 RGD1565889 Nr1h3 Mrpl15 Manf Pacc1 Rnaset2 Acadvl Slc25a3
Rps6 Sdf2l1 Tst Azgp1 Acta2 RGD1561181 Slc22a1 Atp6v1c1 Me1 Ugp2 Ephx1 Slc25a20 Hspa8 Ldha Fabp1 Cd36 C1qa Notch2 Lrpprc Pdia4 Mtch2 Rida Uqcrc2 Eif2s1 Prdx1
Crat Ebp Atp5f1c Gsta2 Psma4 Ltap1 Eif2s2 Acox1 Dars1 Apoe Echdc2 Aox1 Selenow Raly Ndufb10 Kdelr2 Herpud1 Txndc12 Nr0b2 Msmo1 Psmc4 Ctsc Tsku Zeb1 Chchd3
Sccpdh Sar1b Cpn1 RGD1564906 Fah Hmg20b Hadhb Crot Ndfip1 Bmp1 Cyp2c11 Arl1 Fads2 Apoa1 Insyn1 Maob Sult1e1 Trap1 Adipor2 Pon1 Rpl10 Hikeshi C1qb Rps3a Rps17
Sephs1 Tprg1l Pxmp2 Psmd2 Hacl1 Bckdhb Gapvd1 Anapc11 Eci3 Ces1c Timm17a Ndufs7 Rps15 Urah Gamt Ndufb7 Psmb7 Calm2 Stmn1 Rpl12 Nit2 Dgat2 Ndufb5 Tmem50a Fmo1
Ndufb8 Vps29 Slc25a10 Slc22a18 Vnn1 Hmgn1 Stac3 Nudt7 Tsc22d1 Echs1 Psmb3 Aif1 Psma6 Lactb2 Swi5 Sdhb Cycs Hspb8 Fbp1 As3mt Snrpel1 Rnh1 Acy1 Serpina3m Snrnp25
Lamtor2 Tmem97 Ctsd Rpl29 Psma5 SULT1C1 Acads Smpd1 Cmbl Bsg Rnf139 Oplah Fgb Acat1 Copz1 Mrpl11 Ei24 Srsf11 RT1-Da Cand1 Sparc Nedd8 Alad Fam89b Cuta
Pgls Nupr1 Bola1 Slc22a7 Npm1 Rnf10 Psmd12 Asgr1 Acadl Rab11a Tm9sf2 Rarres2 Map2k5 Cisd1 Stard10 Ehhadh Serpina10 Dstn Puf60 Grhpr Cxcl12 Mgat1 Atp5po Adh1c Akr1a1
Cyp3a23-3a1 Mgst1 Nsun2 Cela1 Ing4 LOC685548 Cavin3 Serpind1 Tor1a Rps20 Sdc2 Tmem205 Enpp2 Acaa2 Slc37a4 Atp5mc2 Ang Acadm Guk1 Rack1 Serping1 Ccdc47 Apoc1 Pgrmc1 Npc2
Mrpl27 Ldhal1 Csrp1 Cstb Ftcd Hdac1 Tmbim6 Creg1 Rpl10a Rcl1 C17h6orf62-ps1 Ndufa3 Gsap Tmed2 Etfb Txn1 Mrps12 Ppa1 Cyp2c22 Cp Psme4 Gchfr Samm50 Ebpl Mtx2
Srsf5 Nme2 Gk Mrpl30 Retsat Prdx2 Mrpl18 Fmo3 Macrod1 Fabp7 HSD3B P4hb Otc C4bpb Sumo3 Mrpl28 Pttg1ip Apoa2 Lcat Rps10 Acsl1 Anapc5 Mtarc2 Ugt2b15 Mrfap1
Agxt2 Nit1 Abcb11 Hspe1 Eef1b2 Rnls Dctpp1 Galnt11 Hsd17b2 UGT1A6 Tm4sf4 Hsbp1 Selenop Nsdhl Rbis Plaat3 Naxd Ostf1 Comt Emc3 Cyp2e1 Ccl6 Cd302 Cdh1 Rab5if
Cpb2 Ttn Slc25a30 Psmc1 Decr1 Kynu Sigmar1 Gemin6 Nomo1 Uxt Pdia3 Pyroxd2 Msrb1 Rpl23 Sephs2 Mrpl17 Cideb Eif3h Csad Reep6 Dusp11 Mrps23 Rpl32 Polr2g Mvd
Gstm1 Gsta3 Pbld1 Plekhf1 LOC302085 Atp5mc1 Iftap Cox5a Sod1 Nme3 Gnmt Tubb4b Golga7 C4bpa Selenbp1

Gene set: Bisphenol A-100 mg/kg in Corn Oil-Rat-Liver-1d
